Organism: Homo sapiens
Source: Harmonizome dataset Tahoe Therapeutics Tahoe 100M Perturbation Atlas
Set type: drug perturbation
Association: gene-drug perturbation associations by differential expression of gene following drug perturbation
Measurement: gene expression by RNA-seq

Increased expression (100):
- FNDC3B (fibronectin type III domain containing 3B)
- COL6A3 (collagen type VI alpha 3 chain)
- CXCL8 (C-X-C motif chemokine ligand 8)
- DGKD (diacylglycerol kinase delta)
- SMAD3 (SMAD family member 3)
- HSP90AB1 (heat shock protein 90 alpha family class B member 1)
- HSPA5 (heat shock protein family A (Hsp70) member 5)
- NDRG1 (N-myc downstream regulated 1)
- EGFR (epidermal growth factor receptor)
- GLIS3 (GLIS family zinc finger 3)
- GAPDH (glyceraldehyde-3-phosphate dehydrogenase)
- GOLGB1 (golgin B1)
- CANX (calnexin)
- MBD5 (methyl-CpG binding domain protein 5)
- COPB1 (coat protein complex I subunit beta 1)
- GBE1 (1,4-alpha-glucan branching enzyme 1)
- TTC3 (tetratricopeptide repeat domain 3)
- ERRFI1 (ERBB receptor feedback inhibitor 1)
- SEC24D (SEC24 homolog D, COPII component)
- SLC6A6 (solute carrier family 6 member 6)
- NAMPT (nicotinamide phosphoribosyltransferase)
- IGF2BP3 (insulin like growth factor 2 mRNA binding protein 3)
- PRELID2 (PRELI domain containing 2)
- ANKRD17 (ankyrin repeat domain 17)
- SEC31A (SEC31 homolog A, COPII component)
- TRIO (trio Rho guanine nucleotide exchange factor)
- PABPC1 (poly(A) binding protein cytoplasmic 1)
- SBF2 (SET binding factor 2)
- MDM2 (MDM2 proto-oncogene)
- RNF216 (ring finger protein 216)
- ANO6 (anoctamin 6)
- MAP4K4 (mitogen-activated protein kinase kinase kinase kinase 4)
- COG5 (component of oligomeric golgi complex 5)
- PPFIBP1 (PPFIB scaffold protein 1)
- GOLGA4 (golgin A4)
- ATXN1 (ataxin 1)
- TXNIP (thioredoxin interacting protein)
- STC1 (stanniocalcin 1)
- HDLBP (high density lipoprotein binding protein)
- ZNF841 (zinc finger protein 841)
- ZCCHC7 (zinc finger CCHC-type containing 7)
- LPP (LIM domain containing preferred translocation partner in lipoma)
- HDAC9 (histone deacetylase 9)
- MICAL2 (microtubule associated monooxygenase, calponin and LIM domain containing 2)
- HELZ (helicase with zinc finger)
- SHB (SH2 domain containing adaptor protein B)
- VMP1 (vacuole membrane protein 1)
- FAM13A (family with sequence similarity 13 member A)
- MACF1 (microtubule actin crosslinking factor 1)
- SQSTM1 (sequestosome 1)
- AHNAK (AHNAK nucleoprotein)
- MYH9 (myosin heavy chain 9)
- WWTR1 (WW domain containing transcription regulator 1)
- LRRC49 (leucine rich repeat containing 49)
- TNNC1 (troponin C1, slow skeletal and cardiac type)
- ANKIB1 (ankyrin repeat and IBR domain containing 1)
- TNS3 (tensin 3)
- LOX (lysyl oxidase)
- SUCO (SUN domain containing ossification factor)
- OGA (O-GlcNAcase)
- DYNC1H1 (dynein cytoplasmic 1 heavy chain 1)
- CLTC (clathrin heavy chain)
- PMM2 (phosphomannomutase 2)
- AKAP9 (A-kinase anchoring protein 9)
- AVL9 (AVL9 cell migration associated)
- TNFRSF10B (TNF receptor superfamily member 10b)
- FNIP1 (folliculin interacting protein 1)
- HSPA8 (heat shock protein family A (Hsp70) member 8)
- TNKS (tankyrase)
- FLNA (filamin A)
- LOC112694756 (uncharaterized LOC112694756)
- KCNMA1 (potassium calcium-activated channel subfamily M alpha 1)
- MSN (moesin)
- RTN4 (reticulon 4)
- MYOF (myoferlin)
- CALU (calumenin)
- ZNF292 (zinc finger protein 292)
- SCFD2 (sec1 family domain containing 2)
- COPA (coat protein complex I subunit alpha)
- BBS9 (Bardet-Biedl syndrome 9)
- RARS1 (arginyl-tRNA synthetase 1)
- SRP54 (signal recognition particle 54)
- ZFAND3 (zinc finger AN1-type containing 3)
- LOXL2 (lysyl oxidase like 2)
- STK17A (serine/threonine kinase 17a)
- HUWE1 (HECT, UBA and WWE domain containing E3 ubiquitin protein ligase 1)
- TAS2R14 (taste 2 receptor member 14)
- METTL15 (methyltransferase 15, mitochondrial 12S rRNA N4-cytidine)
- PRKCSH (PRKCSH beta subunit of glucosidase II)
- BACE2 (beta-secretase 2)
- SLC2A1 (solute carrier family 2 member 1)
- EXT1 (exostosin glycosyltransferase 1)
- MGAT5 (alpha-1,6-mannosylglycoprotein 6-beta-N-acetylglucosaminyltransferase)
- PCBP3 (poly(rC) binding protein 3)
- TLN1 (talin 1)
- ANXA2 (annexin A2)
- AP3B1 (adaptor related protein complex 3 subunit beta 1)
- AKAP12 (A-kinase anchoring protein 12)
- SNX13 (sorting nexin 13)
- ETS1 (ETS proto-oncogene 1, transcription factor)

Decreased expression (100):
- TMSB10 (thymosin beta 10)
- IGFBP3 (insulin like growth factor binding protein 3)
- VIM (vimentin)
- NALF1 (NALCN channel auxiliary factor 1)
- FN1 (fibronectin 1)
- B2M (beta-2-microglobulin)
- ZC3HAV1 (zinc finger CCCH-type containing, antiviral 1)
- MT2A (metallothionein 2A)
- HLA-B (major histocompatibility complex, class I, B)
- PTMA (prothymosin alpha)
- PDE4D (phosphodiesterase 4D)
- IGFBP5 (insulin like growth factor binding protein 5)
- IGF2 (insulin like growth factor 2)
- NLGN1 (neuroligin 1)
- HLA-A (major histocompatibility complex, class I, A)
- RPL35A (ribosomal protein L35a)
- POTEF (POTE ankyrin domain family member F)
- TIMP1 (TIMP metallopeptidase inhibitor 1)
- NUCKS1 (nuclear casein kinase and cyclin dependent kinase substrate 1)
- CLMP (CXADR like cell adhesion molecule)
- GRB10 (growth factor receptor bound protein 10)
- TPM4 (tropomyosin 4)
- KCNQ5 (potassium voltage-gated channel subfamily Q member 5)
- PRSS23 (serine protease 23)
- TPT1 (tumor protein, translationally-controlled 1)
- RPS6 (ribosomal protein S6)
- CALR (calreticulin)
- ACTG1 (actin gamma 1)
- S100A9 (S100 calcium binding protein A9)
- SMC4 (structural maintenance of chromosomes 4)
- HSP90AA1 (heat shock protein 90 alpha family class A member 1)
- RPLP1 (ribosomal protein lateral stalk subunit P1)
- CCND1 (cyclin D1)
- TPI1 (triosephosphate isomerase 1)
- ERO1A (endoplasmic reticulum oxidoreductase 1 alpha)
- IFIT3 (interferon induced protein with tetratricopeptide repeats 3)
- TOP2A (DNA topoisomerase II alpha)
- ENO2 (enolase 2)
- IFIT2 (interferon induced protein with tetratricopeptide repeats 2)
- RPL34 (ribosomal protein L34)
- S100A6 (S100 calcium binding protein A6)
- PMAIP1 (phorbol-12-myristate-13-acetate-induced protein 1)
- CA9 (carbonic anhydrase 9)
- CHCHD2 (coiled-coil-helix-coiled-coil-helix domain containing 2)
- S100A10 (S100 calcium binding protein A10)
- FTL (ferritin light chain)
- SEC61G (SEC61 translocon subunit gamma)
- NAALADL2 (N-acetylated alpha-linked acidic dipeptidase like 2)
- ZNF804A (zinc finger protein 804A)
- RPS19 (ribosomal protein S19)
- RPL9 (ribosomal protein L9)
- RPL31 (ribosomal protein L31)
- TUBA1B (tubulin alpha 1b)
- RPS8 (ribosomal protein S8)
- RPLP2 (ribosomal protein lateral stalk subunit P2)
- CBX3 (chromobox 3)
- IQCJ-SCHIP1 (IQCJ-SCHIP1 readthrough)
- FBXO11 (F-box protein 11)
- WSB1 (WD repeat and SOCS box containing 1)
- CTSD (cathepsin D)
- SEMA3A (semaphorin 3A)
- SPARC (secreted protein acidic and cysteine rich)
- CKAP4 (cytoskeleton associated protein 4)
- DHRSX (dehydrogenase/reductase X-linked)
- TUBB4B (tubulin beta 4B class IVb)
- HS6ST3 (heparan sulfate 6-O-sulfotransferase 3)
- DIAPH3 (diaphanous related formin 3)
- PSD3 (pleckstrin and Sec7 domain containing 3)
- BMPR2 (bone morphogenetic protein receptor type 2)
- CYP1B1 (cytochrome P450 family 1 subfamily B member 1)
- SERPINE2 (serpin family E member 2)
- FAM162A (family with sequence similarity 162 member A)
- LMNA (lamin A/C)
- CALM2 (calmodulin 2)
- SOX5 (SRY-box transcription factor 5)
- SCLT1 (sodium channel and clathrin linker 1)
- ASPM (assembly factor for spindle microtubules)
- SH3BGRL3 (SH3 domain binding glutamate rich protein like 3)
- PFN1 (profilin 1)
- HLA-C (major histocompatibility complex, class I, C)
- SEMA5A (semaphorin 5A)
- HIP1 (huntingtin interacting protein 1)
- GNAS (GNAS complex locus)
- TMEM158 (transmembrane protein 158)
- RPS23 (ribosomal protein S23)
- KPNB1 (karyopherin subunit beta 1)
- RPL23 (ribosomal protein L23)
- HMGA1 (high mobility group AT-hook 1)
- CD55 (CD55 molecule (Cromer blood group))
- PLAUR (plasminogen activator, urokinase receptor)
- IFI27 (interferon alpha inducible protein 27)
- H3-3B (H3.3 histone B)
- YWHAB (tyrosine 3-monooxygenase/tryptophan 5-monooxygenase activation protein beta)
- LGALS1 (galectin 1)
- ISG15 (ISG15 ubiquitin like modifier)
- MKI67 (marker of proliferation Ki-67)
- RAB7A (RAB7A, member RAS oncogene family)
- C3 (complement C3)
- CD151 (CD151 molecule (Raph blood group))
- WLS (Wnt ligand secretion mediator)

Gene list: Dimethyl fumarate_H4
Dimethyl fumarate perturbation in H4 cell line (Tahoe Therapeutics)
